Gene list: Doxycycline (monohydrate)_SHP-77
Species: Homo sapiens
Database: Harmonizome dataset Tahoe Therapeutics Tahoe 100M Perturbation Atlas
Description: Doxycycline (monohydrate) perturbation in SHP-77 cell line (Tahoe Therapeutics)
Set type: drug perturbation
Association: gene-drug perturbation associations by differential expression of gene following drug perturbation
Measurement: gene expression by RNA-seq

Increased expression (100):
- NALF1 (NALCN channel auxiliary factor 1)
- GPC6 (glypican 6)
- ROBO1 (roundabout guidance receptor 1)
- KCND2 (potassium voltage-gated channel subfamily D member 2)
- CACNA1D (calcium voltage-gated channel subunit alpha1 D)
- DTNA (dystrobrevin alpha)
- NRG1 (neuregulin 1)
- ESRRG (estrogen related receptor gamma)
- KCNB2 (potassium voltage-gated channel subfamily B member 2)
- GRB10 (growth factor receptor bound protein 10)
- PELI2 (pellino E3 ubiquitin protein ligase family member 2)
- PDE4B (phosphodiesterase 4B)
- GBE1 (1,4-alpha-glucan branching enzyme 1)
- RPTOR (regulatory associated protein of MTOR complex 1)
- MBNL2 (muscleblind like splicing regulator 2)
- RORA (RAR related orphan receptor A)
- RAD51B (RAD51 paralog B)
- ADARB2 (adenosine deaminase RNA specific B2 (inactive))
- NBAS (NBAS subunit of NRZ tethering complex)
- ADGRL2 (adhesion G protein-coupled receptor L2)
- SMYD3 (SET and MYND domain containing 3)
- ADGRL3 (adhesion G protein-coupled receptor L3)
- RIT2 (Ras like without CAAX 2)
- UBR5 (ubiquitin protein ligase E3 component n-recognin 5)
- TNKS (tankyrase)
- NKAIN2 (sodium/potassium transporting ATPase interacting 2)
- CACNA2D1 (calcium voltage-gated channel auxiliary subunit alpha2delta 1)
- JAZF1 (JAZF zinc finger 1)
- MSI2 (musashi RNA binding protein 2)
- MED13L (mediator complex subunit 13L)
- ZBTB20 (zinc finger and BTB domain containing 20)
- KCTD8 (potassium channel tetramerization domain containing 8)
- PSD3 (pleckstrin and Sec7 domain containing 3)
- EPHA6 (EPH receptor A6)
- SNTG1 (syntrophin gamma 1)
- SLC35F4 (solute carrier family 35 member F4)
- KIF26B (kinesin family member 26B)
- HIVEP2 (HIVEP zinc finger 2)
- CAMK1D (calcium/calmodulin dependent protein kinase ID)
- FGF14 (fibroblast growth factor 14)
- AUTS2 (activator of transcription and developmental regulator AUTS2)
- PTPRN2 (protein tyrosine phosphatase receptor type N2)
- PSME4 (proteasome activator subunit 4)
- CHD7 (chromodomain helicase DNA binding protein 7)
- NDRG1 (N-myc downstream regulated 1)
- EFNA5 (ephrin A5)
- TSHZ2 (teashirt zinc finger homeobox 2)
- RALGAPA2 (Ral GTPase activating protein catalytic subunit alpha 2)
- GPC5 (glypican 5)
- HUWE1 (HECT, UBA and WWE domain containing E3 ubiquitin protein ligase 1)
- AGMO (alkylglycerol monooxygenase)
- KCNMB3 (potassium calcium-activated channel subfamily M regulatory beta subunit 3)
- DACH1 (dachshund family transcription factor 1)
- BCL2 (BCL2 apoptosis regulator)
- EYA2 (EYA transcriptional coactivator and phosphatase 2)
- LINGO2 (leucine rich repeat and Ig domain containing 2)
- NCAM1 (neural cell adhesion molecule 1)
- DIP2C (DIP2 acetate--CoA ligase C (putative))
- PCDH9 (protocadherin 9)
- NUP58 (nucleoporin 58)
- PCBP3 (poly(rC) binding protein 3)
- PTK2 (protein tyrosine kinase 2)
- SERGEF (secretion regulating guanine nucleotide exchange factor)
- FNIP1 (folliculin interacting protein 1)
- MYT1L (myelin transcription factor 1 like)
- LSAMP (limbic system associated membrane protein)
- GSE1 (Gse1 coiled-coil protein)
- TPD52 (tumor protein D52)
- MACF1 (microtubule actin crosslinking factor 1)
- RIMS2 (regulating synaptic membrane exocytosis 2)
- CDH10 (cadherin 10)
- POLR2B (RNA polymerase II subunit B)
- ITGAV (integrin subunit alpha V)
- TRIO (trio Rho guanine nucleotide exchange factor)
- NELL1 (neural EGFL like 1)
- ZNF407 (zinc finger protein 407)
- FSTL5 (follistatin like 5)
- IGF2BP3 (insulin like growth factor 2 mRNA binding protein 3)
- BCLAF1 (BCL2 associated transcription factor 1)
- FAF1 (Fas associated factor 1)
- CCNY (cyclin Y)
- CDK5RAP2 (CDK5 regulatory subunit associated protein 2)
- AVL9 (AVL9 cell migration associated)
- GIGYF2 (GRB10 interacting GYF protein 2)
- ANKRD28 (ankyrin repeat domain 28)
- PRKD1 (protein kinase D1)
- IGFBP5 (insulin like growth factor binding protein 5)
- FKBP9 (FKBP prolyl isomerase 9)
- HDAC9 (histone deacetylase 9)
- RIMBP2 (RIMS binding protein 2)
- DGKB (diacylglycerol kinase beta)
- PEX5L (peroxisomal biogenesis factor 5 like)
- SCAF8 (SR-related CTD associated factor 8)
- TPP2 (tripeptidyl peptidase 2)
- SNX13 (sorting nexin 13)
- FHIT (fragile histidine triad diadenosine triphosphatase)
- SSBP2 (single stranded DNA binding protein 2)
- BIRC6 (baculoviral IAP repeat containing 6)
- SLCO3A1 (solute carrier organic anion transporter family member 3A1)
- NCKAP5 (NCK associated protein 5)

Decreased expression (100):
- PTMA (prothymosin alpha)
- HSP90AA1 (heat shock protein 90 alpha family class A member 1)
- GAPDH (glyceraldehyde-3-phosphate dehydrogenase)
- FTL (ferritin light chain)
- CALCA (calcitonin related polypeptide alpha)
- HSPA5 (heat shock protein family A (Hsp70) member 5)
- RPS6 (ribosomal protein S6)
- MT2A (metallothionein 2A)
- RPLP1 (ribosomal protein lateral stalk subunit P1)
- RPS21 (ribosomal protein S21)
- RPS8 (ribosomal protein S8)
- ENO1 (enolase 1)
- RPS3 (ribosomal protein S3)
- VGF (VGF nerve growth factor inducible)
- RPL8 (ribosomal protein L8)
- HSP90B1 (heat shock protein 90 beta family member 1)
- RPL26 (ribosomal protein L26)
- RPL37A (ribosomal protein L37a)
- RPL11 (ribosomal protein L11)
- INHBA (inhibin subunit beta A)
- RPL23 (ribosomal protein L23)
- ACTG1 (actin gamma 1)
- IFI6 (interferon alpha inducible protein 6)
- RPS27A (ribosomal protein S27a)
- ATP5F1E (ATP synthase F1 subunit epsilon)
- S100A9 (S100 calcium binding protein A9)
- PSMA7 (proteasome 20S subunit alpha 7)
- RPS19 (ribosomal protein S19)
- RPL19 (ribosomal protein L19)
- HSP90AB1 (heat shock protein 90 alpha family class B member 1)
- LOC112694756 (uncharaterized LOC112694756)
- HSPD1 (heat shock protein family D (Hsp60) member 1)
- STC1 (stanniocalcin 1)
- SNAP25 (synaptosome associated protein 25)
- RPS16 (ribosomal protein S16)
- RPL35 (ribosomal protein L35)
- RPS27 (ribosomal protein S27)
- TOP2A (DNA topoisomerase II alpha)
- TMSB10 (thymosin beta 10)
- RPL38 (ribosomal protein L38)
- RPL37 (ribosomal protein L37)
- RPL7 (ribosomal protein L7)
- RPS25 (ribosomal protein S25)
- RPS12 (ribosomal protein S12)
- RPL31 (ribosomal protein L31)
- SLC7A2 (solute carrier family 7 member 2)
- TPT1 (tumor protein, translationally-controlled 1)
- UBB (ubiquitin B)
- RPLP0 (ribosomal protein lateral stalk subunit P0)
- RPL12 (ribosomal protein L12)
- PABPC1 (poly(A) binding protein cytoplasmic 1)
- EIF4A1 (eukaryotic translation initiation factor 4A1)
- CHGA (chromogranin A)
- EIF1 (eukaryotic translation initiation factor 1)
- GNAS (GNAS complex locus)
- SF3B2 (splicing factor 3b subunit 2)
- H1-0 (H1.0 linker histone)
- RPL36 (ribosomal protein L36)
- FNDC3A (fibronectin type III domain containing 3A)
- ISG15 (ISG15 ubiquitin like modifier)
- RPL30 (ribosomal protein L30)
- UQCRB (ubiquinol-cytochrome c reductase binding protein)
- NUCKS1 (nuclear casein kinase and cyclin dependent kinase substrate 1)
- RPS29 (ribosomal protein S29)
- IRS2 (insulin receptor substrate 2)
- RPL7A (ribosomal protein L7a)
- SCG2 (secretogranin II)
- SEPTIN7 (septin 7)
- ARL6IP1 (ARL6 interacting reticulophagy regulator 1)
- RPS5 (ribosomal protein S5)
- RACK1 (receptor for activated C kinase 1)
- RPL35A (ribosomal protein L35a)
- RPL28 (ribosomal protein L28)
- B2M (beta-2-microglobulin)
- RPL5 (ribosomal protein L5)
- STAT1 (signal transducer and activator of transcription 1)
- KPNB1 (karyopherin subunit beta 1)
- RPL32 (ribosomal protein L32)
- RPLP2 (ribosomal protein lateral stalk subunit P2)
- RPL34 (ribosomal protein L34)
- TUBB4B (tubulin beta 4B class IVb)
- YBX1 (Y-box binding protein 1)
- UBA52 (ubiquitin A-52 residue ribosomal protein fusion product 1)
- RPL36AL (ribosomal protein L36a like)
- HMGB1 (high mobility group box 1)
- RPS23 (ribosomal protein S23)
- RPS11 (ribosomal protein S11)
- DEK (DEK proto-oncogene)
- RPS17 (ribosomal protein S17)
- IGFBP2 (insulin like growth factor binding protein 2)
- PCSK1 (proprotein convertase subtilisin/kexin type 1)
- RPL17-C18orf32 (RPL17-C18orf32 readthrough)
- HMGB2 (high mobility group box 2)
- SEZ6L2 (seizure related 6 homolog like 2)
- FOXC1 (forkhead box C1)
- SOX4 (SRY-box transcription factor 4)
- RPS14 (ribosomal protein S14)
- CPE (carboxypeptidase E)
- RPS20 (ribosomal protein S20)
- DSTN (destrin, actin depolymerizing factor)
